# BRD-K55218521

Organism: Homo sapiens
Source: Harmonizome dataset LINCS L1000 CMAP Chemical Perturbation Consensus Signatures
Set type: small molecule perturbation
Association: gene-small molecule associations by differential expression of gene following small molecule perturbation
Measurement: gene expression by L1000 assay

Increased expression (283):
ARAP2 PPP2R2B NKAPD1 CCP110 CLEC2D MAFB TSC22D2 TMF1 IL18 SPOCK1 ZCCHC4 LY6D MYT1L EEF1D DDT ZNF770 TDRD7 CSNK1G1 MTUS2 NUDT9 SNHG20 MAB21L4 DENND5A ZKSCAN7 EIF3F
CRYBG3 AKT3 RPL36 FAM13B WASL VCAN PPCDC CCR7 BRCA2 INAVA OR7E14P HLA-DRB1 PNMA1 SST ZNF557 MINDY2 FUT7 DAAM1 NPTN RPL28 LMCD1 USP8 NXPE3 ASPN HELZ
PLXNC1 PPM1D BBS7 SKIL SMG1 STK4 THSD4 PRMT2IP ZNF536 SCRIB SERPINB1 RB1CC1 CDC42EP4 MTTP SNAP91 NEK4 POU4F2 DIO2 SMPDL3A CADPS FAM193A RAB3B PI4K2A SBNO1 PSPC1
NOP53 ELOVL2 PITPNA UQCRB NPY VPREB1 CANT1 FANCI SGMS1 DIPK1A PRKCA ZNF350 SLC6A15 NID1 EIF3D FIS1 AMACR LAMP5 ARID4A R3HCC1L RASGRP2 UPF2 NIPBL P2RY10 RPS27A
UBXN2B CCNG2 RNMT KCNN2 RPL13 DNAJC6 CEP15 C1S STMN2 ARIH1 PALLD ARFGEF1 GPR22 OR2W1 IFI30 SPON1 CYP2C18 MFAP5 IMPDH2 CBLB OSBPL10 HEPH ZNF623 TMPRSS11E LGALS3BP
TLE1 MCF2 SNX16 BPTF RPL4 MOG RAVER2 SLC25A6 MAG FNBP1 LIPC CRISPLD2 IREB2 CAMK2N1 HLA-DRA CSGALNACT2 GAS7 PAWR OLAH PTPRD PDGFA PTK6 DACT1 PCDH8 ISLR
SCAPER UBA52 EPS15L1 TAGLN SERPINI2 CAPN6 PLEKHA5 METTL2B FUBP3 MTAP GAS1 RASA2 TLK2 DENND4A DCK ZNF189 CEP192 ZNF217 MOBP ADAMTS5 OCRL TTR TAF4 SMCHD1 HTR2B
GID8 GPR65 MAP3K9 LIAS CAST TAC1 XYLB ATP5MC2 MED13 MXRA7 CEP135 CDH2 KCNK12 DET1 NELFA ABCC9 RNF111 GREM1 UQCRH COQ2 OSR2 CPA4 CEP76 ADPRM FAM13C
APOB RAB3GAP1 CDYL SLC35D1 HOXD1 DLGAP2 RPLP2 SOAT1 ZMYM2 CAVIN3 ETNPPL CTSE HERC3 NR1D2 SCAND1 RIPK2 SERPINB9 SNX29P2 ZW10 PCDH9 OGG1 TMEM33 HMHB1 C21orf91 MSH4
RABGAP1 C1orf116 SAMD4A FOSL2 MYRIP MYO1E ATF2 KCNAB2 AKAP7 ZBTB10 PSCA SMAD7 RPS16 GSTM5 SNX24 VSIG10 LGR4 NUCB2 ZC3H4 PWAR5 TANK RBM41 PIK3C2A HEATR1 CEP152
NDUFAF7 ATP10A CADM3 NAP1L3 MLH3 SACS DCX CCDC47 PDS5B COX6C ATP8A1 PSMC3IP UGT2A3 MYLK SFRP4 PARPBP HNMT POLG2 RPS17 TAF1A CYP3A5 ZNF493 PID1 GRM3 IRF4
TUBGCP5 ISL1 TTBK2 ABCB1 RGS7 CALCB LARP1 RPL35

Decreased expression (348):
TSN, PSMB1, TLX1, MYH4, PYCR1, SLC66A1, PMM2, FAT1, EMC1, SGK2, GRPR, THBS3, PSMB6, LINC01565, MYCN, POLR2H, SLC1A6, CER1, KIR2DS4, ACKR5, KCNN1, PRAMEF11, AQP6, DAPK2, PDE1B,
NFIX, MSRA, PROP1, MAP3K19, PRAMEF10, BMP6, HSF4, GMPS, EIF2B5, H1-2, NPPB, NENF, PDHA1, PFDN2, YIPF2, S100A5, MAP2K6, CIAO3, TMCO1, ALDH9A1, SSX7, SEMA4F, DLX4, TUB, PPT1,
RING1, DPF1, VAV1, HTATSF1, CASR, KSR1, TREML2, SCN4A, ULBP1, KIR2DL1, NCAPD2, CIAO2B, ATF6, TNFSF15, RBM4, SDHC, SNX29, POGLUT1, SMARCA1, BMX, GLYR1, TAFAZZIN, HOXC11, AUP1, DNMT1,
PHAF1, GYPB, CLCNKB, CNGB3, LGI2, ZNF76, APMAP, ASB8, ADGRL1, FOXK2, CDK16, ZNF778, SUSD5, TUFM, RNF7, YBX2, CEACAM4, CCHCR1, SERP1, RSPH6A, EFS, NUP88, VPS45, EMP2, ARHGEF15,
SETD1A, C1QL1, PAX1, NOD1, SIX3, GOT2, ITGA10, P3H2, CTCF, RGL2, GBX1, CCDC71, RBPJL, AOC4P, PDK2, MPL, MMRN2, CYP4F12, CDC50A, DDX21, KLHL1, COASY, ICA1, FSTL4, MRPL49,
ADAM20, CUL7, NOTCH4, TRAM2, EIF2B1, KPNA6, AQP7, MARCO, IDH3G, PCCA, DNAJC11, NPLOC4, PLCB2, VOPP1, LINC00652, EIF4G1, TRIM45, TFRC, ILF3, MYL7, PRSS53, ACSF2, COPZ1, KCNMA1, C11orf16,
PRMT8, AQP2, NPRL3, PSMC1, FGF5, DRAP1, TYK2, CHMP7, B4GALT3, KANK3, VAMP4, BUB1B, NECAP2, MFN2, HOXA2, SLC25A3, TXNRD3, RAC3, FDFT1, UBE2D3, VIPR1, NFKBIA, CHI3L2, NELFE, TMEM185B,
PRRX2, COL9A1, RPLP0, DCTN5, RBM17, DLX6, MECR, HCP5, ASPSCR1, ACAP2, ETF1, CLK2, CTDSP2, YTHDF2, PSMD2, MAP4K1, CYP26A1, MCCC1, WWP2, SRSF6, PSMB2, H2AC13, CD2BP2, EIF2B3, NXT1,
LRRC8B, SEC13, RNASEL, MRPL9, AMHR2, SYT2, DRG1, HDAC1, TMED1, SRSF7, NDUFS2, TNFSF18, S1PR2, NCR2, SNX13, UXS1, CMPK1, ITGB7, PPP2CB, ZFHX2, TRIM46, KRT83, AMBN, GRIK2, TOE1,
RBM26, NTSR1, PTPRB, MBTPS1, DDX1, WSCD2, TCIRG1, MGAT5, ODC1, PAN2, PCGF2, IRX5, CISD1, DHTKD1, RHOT2, LYPLA2, SLC29A2, TNR, SNRPA1, CRYGA, LRRC36, CACNA1I, METTL17, CNMD, ODAD2,
CNTN2, S100A3, ANKRD13C-DT, PAFAH1B2, CCDC25, GRM4, PRKACA, IL23A, LINC03124, CSF1, EIF2AK2, PA2G4, MUS81, CDC42, PTGS2, RAMP2, FLOT1, TESPA1, PAK6, MOCS1, MAP3K10, GGA2, RNF24, SEC14L1P1, RORC,
PAK2, CLEC1A, OTUB1, YIF1A, UBE2I, GAGE1, PEF1, AAAS, HOXB9, COLEC12, CLCN2, GLCE, NAE1, DEXI, UBXN4, INO80D, CLCN1, FNBP1L, IPO13, GH2, RAP1B, MRPL2, CKS1B, ACTR3, TARBP2,
ST3GAL2, HOXA5, EDC4, FMO4, ADAT1, LRRN2, PSME2, GJA8, STX4, ZDHHC14, NECAP1, DUSP12, E2F6, SNF8, GLB1L, DERL2, ZBED5, RFC4, LASP1, GTF2A1, BARX1, TFDP2, SLC17A5, ABCF1, KIF25,
TNFRSF13B, CARD14, PIMREG, H1-5, OPCML, MLX, CUL9, NEU3, HIVEP3, P3H4, SF3B2, DAP, PDCD11, TMEM120B, SPIN2A, RAPGEF3, GPRC5D, ANP32E, GFOD3P, CEP131, DCXR, KIR3DL1, ALAS1
